Organism: Mus musculus
Source: Enrichr library RNAseq Automatic GEO Signatures Mouse
Set type: genes differentially expressed between conditions of a GEO RNA-seq study

Up-regulated or higher (250):
Bod1, H2-M3, Tcn2, BC017643, Fam124a, Gm8337, Pgam1-ps2, Mcam, Hapln3, Cmc1, Glrx5, Get1, Slc37a2, Ufc1, Amd2, Rtl8b, Rps27l, Gm5507, Ccdc160, Acox1, Rpl6l, Tmem184b, Nid2, Snapc2, Cmtm6,
Gyg1, Plin2, Ctsd, Acadvl, Arl6ip5, Ssr2, Gypa, Mgat4b, Atp5mg, Bloc1s2, Slc39a11, Scn1b, Asb12, Lman2, Jpt2, Mmp15, Pop5, Pigt, Tspan2, Fkbp9, Ly75, Cd44, Itgav, Mtf1, Lars2,
Lgals2, Armcx6, Psmb7, Gm11942, Itm2a, Galnt4, Stk32c, Arhgap1, Sumf1, Pisd, Calu, Zfand3, Tspan7, Rnh1, Pald1, Tmed3, Gm4724, Col4a2, Apip, Rbbp7, Col4a1, Cpne8, Nr2f6, Ddi2, Mapk3,
Niban2, Ckap4, Gpx3, Mrpl2, Mthfd1, Ndufb7, Impdh1, Chid1, Renbp, Zwint, Arf3, Gbp3, Tmem235, Eif2b2, Vat1, Ece1, Scap, Ghdc, Gde1, Cisd2, A2m, Tef, Susd6, Cox5b, Tpd52,
Akt2-ps, Ccnd3, Prkcsh, Gm7331, Mrps6, Timm13, Lyn, Smim20, Nbl1, Anxa2, Gm27029, Gpx7, Smco3, Gm14388, Adi1, Bcap31, Cd151, Gm18180, Naaa, Mdh1, Gabarap, Smim15, Metrn, Cd99l2, Glipr2,
Gm12912, Taldo1, Acaa2, Dennd10, Antxr2, Rab28, Atp6v1b2, Cops9, Yif1a, Maged2, Micos13, Fam234a, Meak7, Fam53b, Svop, Acad11, Endod1, Hspa5, Nomo1, Pttg1ip, Psap, Chpf, Tsku, Pam16l, Tmed10,
Ctsz, Rtl8a, Rap2b, AU040320, Szrd1, Leprot, Rdh10, Rhoc, Sec61a1, Smim12, Atg13, Mcfd2, Mogat2, Ethe1, Lamb1, Ap2m1-ps, Creld2, Mfn2, Blcap, Nrbp1, Crispld1, Tmbim6, Prps2, Serinc5, Med28,
Gm7336, Nid1, Igdcc4, Lama1, Smarcd2, Cdk2ap2, Tmed4, 2510039O18Rik, Crip2, Psme2, Gss, Lamc1, Ndn, Hadhb, Psmb4, Pcx, Fis1, Mtpn, Cib1, Hmgb2, Plat, Pno1, Zbtb42, Smdt1, Ndufaf3,
Cryab, Sertad1, Itga11, Capza1-ps1, Flot1, 9130401M01Rik, Gng5, Nagpa, Gm15703, Gm7666, Naa25, Itga3, Igfbp7, Steap1, Nucb1, Rfc1, Pdrg1, Sgsm2, Smim7, Morf4l1, Cst3, Suclg2, Pcmt1, Uros, Pdia3,
Pdia5, Erap1, Lage3, Rac1, Ube2e3, Gprc5c, Lgals9, Erhrt-ps, Pdia6, Dcaf12l1, Stbd1, Rpn1, Txnl4a, Gm10241, Ubtd1, Me1, Rps10-ps2, Nefm, Mttp, Lbp, Uhmk1, Ndufs4, Rangap1, Arpc4, Cldn12

Down-regulated or lower (250):
Atxn2l, Dock10, Atm, Cfap69, Myb, Ankrd42, Rnpc3, Gp1ba, Gm14445, Adarb2, AW549877, Znrf1, Zcwpw1, Clip4, Trim43c, Id2, Leng8, Wfdc3, Hnrnph1, Zcchc2, BC035947, Arhgap39, Dlx2, Arglu1, Suz12,
Med12, Chml, Usp54, Col11a2, Zfp398, Sp4, 3110021N24RIK, Caprin2, Guf1, Gata3un, Uvssa, Myef2, Gm12338, Cfap96, Scaf4, Ogfrl1, Rnf39, Gm3383, Zic3, GM13225, 1700001J11Rik, Gtpbp10, Zfp367, Ppp4r1l-ps, Chd6,
Exoc3l, Prr16, Ankrd34a, Prdm11, Rhox4e, Acss3, Gm7541, Pcbp3, Gcfc2, Mroh1, Neil3, Scai, Agbl5, Slc44a5, Six4, Arhgap26, Nr4a2, Cpsf6, Cdc7, Gjc1, Xpc, Hoxd3, Clk1, Rfx2, Fam227a,
Tshz1, Prrt1b, Atxn2, Slc16a11, Zscan29, Lingo4, Zbtb41, Luc7l2, Atrx, Crebzf, Cep83, Adnp, Noxred1, Rpl30-ps9, Ccnb3, Dlg3, Wdr44, Slc29a4, Bglap3, Creb5, Pde9a, Mapk1ip1, Myo5c, Lrrcc1, Ppp4r4,
Ppp1r26, Kif6, Ccr5, C4bp, Acrbp, Zfp207, Atp6v1b1, Wsb1, Muc1, Slc30a8, Slc16a10, Dock4, Nfix, Eps15l1, Pde7a, Bnip3, Fgd6, Tmem231, Adamts17, Vegfa, Ccdc18, Dnm3, Osgin2, Zfp966, Aspm,
Lzts3, Tank, Gm10340, Fzd7, GM10702, Or2y7, Igf1r, Drd2, Kansl1l, Birc2, Steap2, Matcap1, Tex9, Pycard, Gm21992, Slc25a34, Pcmtd1, Hoxb5, Bcl11b, Mis18bp1, Cd209c, Fbxo5, Gk5, Zmym6, Clmp,
Psg16, Fam169b, Hells, Ptpn4, Or5au1, Ypel4, Rsph6a, Fam161a, Kiss1r, Ift80, Gm9392, Hoxc4, Dab2, Col25a1, Arid4b, Mef2c, Mndal, Zfp101, Dact1, Zfp280c, Stag3, Stra6l, Hoxb6, Ppm1k, Fubp1,
2700049A03Rik, Rbm46, Cacna1c, Gabra1, Gm38393, Gm3424, Klri2, Tcf4, Trim39, Ift88, 1700109H08Rik, Aloxe3, Gpt, Plekhg4, Ssh3, Bcl6b, Mex3a, Fbxo48, Slc2a4, Malt1, Prpf4b, GM17571, Esco2, Ybx2, Gm17709,
Pnisr, Gm14443, Vwa5b1, Kcnc3, Ccdc112, Srsf5, Scarf1, Gm37559, Mxd3, Gm20111, Cgas, Amot, Ccne2, Cdhr4, Morn1, Gria2, Rbm33, Zfp318, Elf5, Hmgn3, Rbm5, Bltp3b, Ubp1, Fam184a, Foxj2,
Ttc14, Ddb2, Slco1a1, Rad54b, Rex2, Slc9a5, Mid1, Slitrk4, Wrn, Spaca6, Acadsb, Ogt, Nopchap1, Brip1, Muc2, Cntrob, Eif4g3, B430203G13Rik, Gm3411, Pfkfb2, GM21961, Mettl27, Hoxb3, Ints2, Thoc2

Gene set: 46C Mnpcs Ptbp Depletion GSE70985 1
Study: GSE70985
